Gene list: BA-84-WN26_0.1uM (part 2 of 2)
Species: Homo sapiens
Database: Harmonizome dataset NIBR DRUG-seq U2OS MoA Box Gene Expression Profiles
Description: Dose=0.1uM, Triptolide, from Tripterygium wilfordii, >=98% (HPLC), solid, ERCC3 (TFIIH subunit) targeting ERCC3 (Novartis, 16220015)
Link: https://pubchem.ncbi.nlm.nih.gov/compound/16220015
Set type: drug perturbation
Association: gene-drug perturbation associations by differential expression of gene following drug perturbation
Measurement: gene expression by RNA-seq

Decreased expression, continued:
LGALSL, KCTD2, RPUSD4, SYNGR3, ADSL, FZR1, TTF2, TRIM39, CCDC174, ZNHIT6, YWHAH, LDLRAP1, NUP98, RAB10, DDX42, HNRNPA1, WDR76, ZNF33B, CASTOR1, HMGCR, SNRNP35, FOXK2, EME1, NOLC1, KMT2E,
ZNF668, DLGAP5, PHF20, SPTLC2, TRIM26, RNF40, PLEKHJ1, RBBP6, YY1AP1, INTS14, PPP6R3, LSM8, BRD4, GGNBP2, RGMB, DRC4, FDFT1, SNW1, PLEKHF1, ECSIT, RIMS3, HMGCS1, SRSF4, POLR1E, ISG20L2,
TPM1, HTR1D, CENPM, PPP4R2, DCTN6, PHF13, JRK, TFG, DNTTIP1, TTI1, CRYBG2, REV1, KANSL2, HGH1, PELO, MRPS34, SPATA33, NR1D1, RNF126, CTPS1, USP13, KDM1A, MANBAL, RCCD1, MRPL55,
SYTL1, HYLS1, PDCD10, MISP, ESRRA, PPP2R1B, SUPT20H, CINP, TLE1, ELP3, STK17A, ARMC1, LRRC20, UMPS, ZNF250, FHOD1, MON1A, PRAG1, LYPLA2, NCF2, SPNS1, CDPF1, FAAP24, SAT2, AAR2,
TLK2, PYGO2, ACOT1, DYNLL2, FAM193B, LRRC42, RIOX1, ARFGAP3, PMM1, POLR3A, CANT1, TEF, MAPK1IP1L, PML, KLHDC8B, VPS16, MRPS18B, RAD17, TRMT10C, USP9X, KAT7, FUNDC1, SCHIP1, BNIP1, SP100,
CARHSP1, SRSF7, SERTAD1, MPHOSPH9, PNRC2, HSPA9, TMEM165, C15orf61, SEC14L1, CDK7, BRD7, CCDC107, ERAL1, UBE2T, MRPS27, E2F4, UAP1, EAPP, TTC9C, DSN1, PYM1, DEPDC1, KAZN, FAM168B, UCK1,
SPHK1, GSE1, ZNF48, SSBP2, SFT2D1, SCAF11, CCNF, LSM6, MTLN, MICAL3, CSK, CD2BP2, EZR, ZC3H14, KLHDC4, TTC23, MSMO1, FOXF2, DVL2, STARD8, PREB, SACK1D, TIGD5, PXDC1, PIAS1,
TMEM70, CXXC5, NARS2, URB1, HPS6, PDCD11, MCM10, NR2C2AP, BRIX1, TCF12, LBX2, KMT5B, HECW1, PDLIM1, KLF11, PIP4P1, RAPGEF2, SLC26A6, DCAF16, PDCD6IP, TUT4, EED, EMILIN2, ADNP2, TASOR2,
KDM4B, ST3GAL1, CTU2, ERCC3, FBXO11, IKBKG, SDHA, PPP2R5E, SEPTIN9, IARS2, OGFR, ZCCHC24, FKBPL, SLC52A2, YTHDF3, DUSP2, C8orf58, S1PR3, NDEL1, WNT6, KIF7, ECD, UQCRFS1, MED15, HSD17B4,
CLPX, ARSI, INTS10, PIGV, EMG1, FDX2, LMBR1, KCNN4, PRR5L, XPO5, CWC25, ZNF16, SLC25A28, CUEDC1, ANKRD52, PI4KB, ZMIZ1, PSMD6, ANKRD40, KLHDC10, NAE1, TRIM56, TTC31, MPHOSPH10, CCDC85C,
ADGRA3, COMMD3, CGGBP1, RRP9, FASTKD2, THAP8, ITPKA, WNT11, MAX, NR3C1, ZNF260, SNAPC4, RTKN, SIRAL1, GPKOW, MRPS5, SETD5, CLOCK, ADORA1, ZNF24, DPH7, INAFM1, EXOG, EFNA3, RFXANK,
PRPF4, ATG3, RNF19B, NF2, CREBZF, NIT1, OXLD1, SARS2, EZH2, THOC5, MMS19, ATF7IP, ZNF487, EXOSC6, PRELID3A, ZNF584, KBTBD4, NCAPH, SNX2, UBE2K, WARS2, MPST, SRGAP2, BOD1, DHODH,
PHLDB1, RNF115, LUC7L3, PRMT6, KTN1, AMOTL1, ANKS3, FOXS1, NUDT18, ATP6V1H, MOB4, TTLL4, HMG20A, NUDC, BET1, FLCN, HES6, MFN1, RNF168, RUNX2, UNC50, BMERB1, TBC1D24, PITX1, QTGAL,
AKIRIN2, LCAT, VPS54, NEDD9, PSPH, UGP2, FAM50A, ADAMTS6, URGCP, STAU1, SUOX, BHLHE40, EPOR, ROCK1, TAB2, ITGB3BP, MSL1, STK24, TBC1D2, PHETA1, MTG2, OGA, DGCR8, FANCA, RSRC2,
PPRC1, ARHGAP29, AP3S2, C8orf76, LRRC8A, YY1, ZNF239, HNRNPU, AAMDC, INTS7, RIOK1, ZNF627, DDIT4, ADCK2, SMARCA5, SPATC1L, ACIN1, ZFP36L2, BROX, DHRSX, MKS1, IKBKE, FOSL1, NSDHL, VTI1A,
SRSF5, IGBP1, TBC1D20, COG3, XRN2, C1orf50, PDCD2L, MADD, BUB3, ZNF511, NPHP4, NFKB2, SERPINH1, CHKA, ZNF747, C16orf95, NOTCH2NLC, RAD51D, CYTH3, BTRC, SKI, DTL, MFSD2A, NAA60, TSR1,
HSPA14, BCL11A, ING3, AKAP9, ZFYVE1, APTX, IBA57, AHNAK2, SH3PXD2A, DCAF4, NRF1, CSTF3, QSER1, RBBP5, GNPTAB, SAP30BP, FOXO6, POLR3H, METAP1, SUDS3, TMEM39B, UBAP2, ZFHX4, DAGLB, FNBP4,
SF3A3, PCNT, NIF3L1, RBM22, CBX4, NFKBIL1, SEC62, GINS3, MTMR4, GATA4, F12, MLLT1, PPP2CB, MPLKIP, BPTF, FZD9, SMNDC1, GTF3C4, CDK1, TMEM69, ALG12, MFN2, NOP53, IFFO2, DAND5,
MDM4, SFSWAP, KRI1, SH3GLB1, EIF3M, ATXN7L3, RNF24, VPS26B, NOL11, LRIG3, NCDN, SHISA9, ZNF444, DYNLL1, BAZ1B, TOP3B, CACNB3, SIGIRR, RBM42, SH2B2, TEFM, FXR2, FBXO31, PLPP3, PRPSAP1,
RPF2, LYSMD2, CFLAR, MPZL1, DNAJC1, TSG101, HOXA11, PRRC2C, NUAK1, EIF2B5, TP53BP1, PPP1R8, NFIB, SIK2, SLC9A3, ZNF529, SEC22A, B9D2, ZNF317, UBE2H, ING1, PBRM1, LRRC59, STK11, GIGYF2,
FARSA, TMEM127, RABL3, TUBA4A, VRK3, TMPO, MAP7D3, ENDOV, ZBED8L, SCAF4, TAB1, NR2C2, CBX3, ARHGAP10, PSMD3, SF3A2, CDC25A, RBMX, MTUS1, INTS5, FRMD8, GCLC, LLPH, C1orf216, STEAP3,
CNOT2, PPME1, CCDC71, ZRANB2, TXNDC11, TSEN2, SMCHD1, AGFG1, PPP1R11, PKP4, CDK2AP2, WDR59, PEX14, TOM1, RAD54L, PPCDC, POLR3E, PLEKHG4B, VPS35, CDS2, KCTD21, ARMH3, PLAGL2, INO80, PTRH2,
XPO6, UBIAD1, ZC3H11A, TAF4, NUP214, PANK2, IMPDH1, SMIM26, EMC9, LSM14A, WDR73, VEZF1, RASAL2, CDK11B, ELOVL6, POMP, FAR1, RHOBTB1, SLC61A1, DDX24, SIPA1, TMEM39A, CNOT6, SRP19, SLPI,
HMGN4, CCNC, ZNF394, MEAF6, BCAS2, WIPF2, TCF19, TGFB2, TIMM29, TPR, ERCC6L2, OTULINL, DERL2, DXO, RUSC1, UBE2O, MAP3K14, APOLD1, LDLR, SOCS1, SH3RF2, DIMT1, ARFIP2, MRPL38, MYLIP,
KCNG1, MRTFA, RASGRF1, PSME3, NLRP2B, HBP1, UTP20, GPBP1L1, OXA1L, PEF1, USP39, BEND7, ANKLE2, PRR14L, NDC80, CDC27, RBM28, DHX8, TIAL1, ALKBH2, RHOG, HSH2D, PRPF6, TMEM138, NRAS,
PANK4, NKTR, CCL3L1, BEX4, VLDLR, ALDH1B1, TPRG1L, MBLAC1, BRD8, AP4B1, CASP4, NAIF1, TMEM92, CCDC167, FYN, OSGIN2, PXMP4, ZNF827, KPNB1, DTX2, CNOT7, ETS2, LZTR1, AMOTL2, SPACA6,
KSR1, STX4, CCNE1, ITFG2, UTP14A, DOK1, KIAA1671, CORO2A, UNC13D, ENC1, CDC16, RPUSD3, HMGXB3, RSBN1L, PARD3, SRRM5, CC2D1B, MEX3A, GEMIN6, TRPC4AP, PILRA, RHNO1, ZNF598, ESPL1, DCAF1,
ALAD, MXD3, EIF6, PRPF3, RXRB, PMS2, EXO5, SLC25A13, MB21D2, EXOSC2, LAMA5, KLF6, TNRC6B, ASB8, MIA3, FRYL, BCS1L, NOA1, STXBP6, TIPE1, APPL1, UBE2G1, TOP1MT, CEP131, SHROOM3,
AADAT, RMND1, TMEM51, HERC1, AVEN, NEFL, MIMS1, HEXD, LRRC1, MTPAP, VMA12, ANAPC1, GZF1, ATAD5, DNAAF2, SNAPIN, SMARCAD1, VPS37C, VIRMA, RGPD1, COQ9, INO80B, UPF1, TUBB4A, DUSP8,
RBM23, SLC66A1, GLRX, RTCA, DDX3X, GOPC, ZC3H15, DNAJC2, ZNF691, PCID2, C19orf25, TYW2, RNF166, DIP2B, PRR3, SREK1, INO80C, TULP3, KRIT1, HOXA10, RPRD2, PDE12, FBLIM1, CBX8, TM9SF1,
TOP3A, TP73, FAM120B, TLR4, CCAR2, FBXO44, YTHDF1, RAB14, PPIL1, SVBP, NSD3, MAP2K4, C4orf46, GIT2, GINS2, PFKP, GDAP2, LZTS2, ZNF207, KLHDC2, BAIAP2, MUC12, KANK1, CASP7, MMP24OS,
NEIL3, PLPP6, SP140L, BAG1, SHOC1, PHLPP2, PRKCH, E2F6, CDC42EP3, B9D1, MTDH, CDK5R1, ZPR1, USP3, KIAA1217, URB2, DCLRE1C, ARCN1, PRPF38B, ACVR1B, RBM6, ZCCHC10, RUNDC1, MAD1L1, RNF138,
EXOSC10, LARP4, POM121, SNRPD2, RRS1, CYB561, TSPYL5, GSK3A, MORC2, TMEM11, CEP250, FZD1, GTF2E2, HILPDA, TBC1D10A, BRD1, RNF169, PHETA2, YAE1, SELENOO, PCK2, EP400, CSTF2T, IPO7, PRICKLE1,
SND1, DYRK3, PRXL2C, SLC1A4, AHSA1, TNNT2, PHACTR4, COA4, SLAIN2, MRPL30, PHGDH, MAP3K11, SLC15A4, CYTH1, USP24, LZTS3, GABARAPL1, C17orf58, CNTROB, PDCL3, SLC4A2, TEPSIN, SLC35A4, SLC35C1, CEP78,
RNF8, AASDHPPT, ZNF75A, USP42, UTP18, GPR162, CFDP1, NOP2, GMEB1, SMAD7, HMCES, USP32, DSEL, FLT3LG, EPN2, PLXNB2, CCDC134, TFB1M, KLHL12, SH2D5, CREB1, PCYT1A, BAK1, TP53INP1, TERF2IP,
TUBGCP5, ISY1-RAB43, NIFK, LCMT2, UBL4A, PGM3, RGS10, CHCHD3, ANP32A, WASHC1, MRTFB, MOB3C, SEC24D, RABGAP1, PTPN4, CCDC127, EMC6, DCUN1D2, TTPAL, DHX35, MIS18BP1, SCAF1, ASF1A, ZNFX1, ARC,
GLOD4, CEP72, EDC3, ZNF678, SALL2, HOXC11, AFTPH, TMUB2, G2E3, WDFY2, KANSL3, PPP1R15A, DDX54, MED20, PARN, JAGN1, DDX52, SPOP, FASN, FAM131A, NUP133, MOB3A, RNF31, STARD4, MRPL45,
TRAK1, VEZT, MFHAS1, FAN1, GDF15, MAF, IFRD1, TBP, PSMD14, DDX11, PDZD8, ACD, GTF2F1, WASHC2A, TBC1D22B, MTOR, INPP5D, ARMC8, DAB2, DDHD1, RTRAF, ARFRP1, WAPL, LRRC47, SLC25A12,
LRP12, RTL6, ELMO2, DOT1L, FOXJ2, C11orf68, ANKZF1, TCF7L2, VEGFA, BTF3L4, CUL1, WDHD1, SGF29, ASPM, RELL2, RAB27A, PPP4R1, SNAP47, SAV1, TRIM44, ABI3, TLCD1, PRR5-ARHGAP8, EEF1AKMT4, SEMA4D,
TRAK2, C21orf91, TBPL1, PHLDA1, NUP88, RAB11A, IQCC, NPIPB5, DIPK1B, PGP, PAQR4, SNRNP48, BCL9, FLRT2, DNAJC7, VPS26C, RFWD3, NISCH, TMEM126A, DNM1L, MTREX, THAP3, DCLRE1B, LOC102724023, GABPB1,
HSPA5, NDE1, NLRX1, MED16, HEATR1, RUSC2, HCFC1, CPA4, GPATCH11, ZMYND8, QRSL1, ALG1, GORASP1, ZNF202, ZFPL1, FAM47E-STBD1, PAX5, CAPN10, PSMD7, MED22, TUSC1, ANKIB1, TMEM234, AGO2, SACK1H,
YJU2, TCERG1, ZNF276, RAVER2, ZNF503, THUMPD2, FANCL, SLC29A2, RASSF4, TMEM120B, ZNF174, PHF12, SLC8B1, HSF2, DCBLD1, ZNF451, EBNA1BP2, RHBDD3, NIPBL, CCAR1, PMPCA, GNAZ, AP5Z1, UTP25, PITX2,
TOR1AIP2, TBKBP1, CHMP4C, CD2AP, INPP4B, ARHGAP35, DDX20, VGLL4, PRDM4, HECTD4, DDX18, FANCG, SH3D19, SEC24B, ACTR3, UBE2D2, ANKRD16, BORCS5, MOV10, ZHX3, LSG1, CTNS, MOCS1, ESD, MUC3B,
SENP6, KHDRBS3, NUB1, PTPN14, TBCE, ABHD17C, CLTC, WBP1L, DLGAP4, RRP15, DEMA1, NEIL2, SET, KCTD6, TMEM222, RND3, PDP2, CC2D1A, C2orf42, NANP, EPS15L1, CCDC86, UBN1, FOXP4, SLC2A3,
SEMA4B, ERBB2, LONP2, DR1, TADA1, WBP11, NVL, SAYSD1, PYDC1, PSME4, PRICKLE2, MCTS1, ZNF672, PHF14, UFSP2, BCAR1, BTBD3, DHX16, DYRK2, RAB11FIP4, COL16A1, AREL1, UBASH3B, NDUFAF4, FAM110B,
ARGLU1, ARRDC2, DHX30, ZNF286A, CYB561D1, TBC1D10B, PTCH1, BORA, PDXDC1, SIAH1, MORF4L1, INIP, KIF3A, FKBP15, PKN1, MTERF1, DUSP14, TNS1, NR1D2, RASSF8, CENPW, ZNF143, STK38, RGS12, RFK,
OXSR1, BRD2, TRIM41, AKAP8, HECTD3, PIGH, SLC29A3, TBK1, ERCC6L, ZDHHC6, ACTR8, ZNF335, ANKRD39, ZNF518B, MAGEH1, ATG4B, RBM4B, ARID4B, CDKN2C, SWSAP1, TSEN34, LYRM2, MTFR2, UBE2L5, EPHB4,
PACRGL, DDX55, DUS3L, ZNF148, KMT2B, RNF44, ZBED5, SDAD1, UNG, DCTN5, DNMT1, HSPB2, HDAC11, SEH1L, SOCS6, DTX3L, IKBKB, LCTL, COPS2, BSDC1, MICALL1, IPO8, NAF1, WNT5A, CCDC34,
SNN, RIN1, PITHD1, CDC42SE2, TRIM68, ZNF76, CENPB, ADIPOR2, METTL17, SUPT7L, FBXO28, POU2F1, ATF4, TXNRD3, HTD2, FBXO25, JOSD1, FIZ1, GTF2H2, CSDC2, NCOA5, STARD10, WDR18, FZD4, ARNT2,
NPLOC4, TAF6L, PI4K2A, MAPK6, RAP1GAP2, TRIM65, SMURF2, GATAD2B, HOXA9, CTC1, WWC1, NUP35, TPGS1, STIP1, IFT27, LMO4, TREX1, COIL, PNISR, SMTN, SPSB1, BUB1, GOLGA2, CNN1, CHD1,
MSH2, CSRNP1, PPP2R2D, NRIP1, CTU1, POLD3, MLXIPL, BMPR2, TTC8, TMEM263, TGM1, OSBPL3, ZBED3, CHRNA4, FAM229B, CAPRIN2, RNASE12, ZNF768, SMCR8, BCL11B, GRB10, EGFLAM, MYO18A, MED11, YEATS2,
ZNF514, RAD50, AHNAK, SLC1A5, ELP5, PPFIBP2, MNT, PIKFYVE, HAT1, ZNF326, NACC1, ARHGAP19, SUGT1, ZNF283, FBXL3, FYRD1, RPS27L, TGIF1, BUD31, PIK3C2A, SLC39A3, KXD1, ADORA2B, NFS1, NEIL1,
IFT46, MND1, ANKRD50, CPSF3, ZNF613, C1orf21, ADCK1, DDX6, ZNF574, AZIN1, MORF4L2, MUC4, PRR7, ATG7, ZNF746, FAM110A, MMS22L, NUDT9, EML4, SLC25A40, OGFOD1, NEU3, NFKB1, SYNRG, RNF217,
POLK, POLR2B, FOXJ3, IL4R, MFAP1, PELP1, RNF4, SESN2, GRK5, EIF4ENIF1, TMEM250, WEE1, DEDD2, SESTD1, HACL2, AGPAT4, RAB23, TRMT61B, PLEKHA8, MRPL49, PAOX, RSPRY1, ZNF525, ZNF549, POMGNT2,
NFIL3, PPM1B, ARMCX3, WDR55, RTKN2, NFYA, TRIAP1, TNFSF9, SLC2A10, DHDDS, BCAS4, FBXO7, NSFL1C, TCF20, KIF15, SMIM10L1, CDK6, ZSWIM1, ORC6, SLC20A2, PLCG1, XRCC1, HUS1, ZNF85, ZMYM4,
SMG1, AIFM1, DUSP3, PUM1, OTUD3, ZFYVE26, BCL7A, EYA3, NEDD4, FZD5, SFT2D2, CEP76, ETAA1, KHNYN, WDR46, GCLM, AQP11, ZFP1, SLC35E3, TCEAL6, RBFOX3, FAXC, ACTR1A, KLHL9, CDC40,
BTBD7, CYTH2, CEP55, SLC30A6, SAP30, CHMP1A, MAP2K2, ZW10, PSTK, FEM1B, RLIM, XRCC3, ATAD2, TLK1, HS1BP3, RAB9A, ARHGEF26, TTI2, STN1, FAAP100, PDE4DIP, SACK1G, LRRN1, CCDC24, ARMC9,
CEP152, ZKSCAN5, UBA2, PPM1D, ZSWIM6, TTC39A, DIS3L, UAP1L1, POMZP3, WIPF1, ZNF414, ACADS, SYT12, DCTN4, PRPS2, GLRX2, MDM2, HNRNPLL, DBF4, HERC4, AP5S1, MRM1, USP54, SAR1B, PRR12,
PPP2R5B, UBE2V2, TNRC6A, TIFA, PTP4A2, SCD5, CDAN1, DHX29, ARHGEF17, VIPAS39, UBLCP1, AKAP1, ID2, SYT17, ZNF770, PAXBP1, CHCHD4, BARD1, RNF26, DPEP2, QTRT2, SLC25A2, NFATC1, ZNRD2, GPT2,
CDKN1C, CLCF1, RUMY4, ATP1B1, NUF2, CRYAB, WDR74, MLH3, TMEM131L, AVL9, WDFY3, USP38, RAP1B, COG2, TCEAL2, COMMD9, DDAH2, NSMCE1, ZNF473, ZNF655, MT1X, DUSP7, PTGES3, TROAP, PHF21A,
SLC29A1, FDXACB1, ZNF670, SOX17, CEP95, AP5M1, SPC25, NKAPD1, DHX15, CTR9, GABPA, SOX18, TOMM40L, ARHGAP31, MPP3, PTPRU, PRPF38A, CDC7, KTI12, SETDB1, MLXIP, XAGE5, PTPN9, LIMD2, PCMT1,
KCNMB4, ZNF146, CASP6, ZNF740, SMIM3, PLRG1, MYO18B, TTYH2, GPAT4, ARID5B, USP21, CDV3, AMMECR1L, GMEB2, SNRPB, SLTM, EHD2, ATPSCKMT, GPANK1, DYNC1LI2, METTL5, EIF4E, C6orf47, CFAP73, IQCB1,
LIF, RPRD1B, AKIP1, SRRT, NOVA1, TMEM187, TMCO4, DYRK1A, MKKS, CHCHD1, SETD4, PLEKHA3, GPX8, PDGFC, SPTBN5, TMEM170A, STON2, NCKAP5L, DYM, ATMIN, BLM, USP19, RABEP2, MTHFSD, C6orf89,
CCDC62, BCL10, RBM25, SGO1, TCHP, HNRNPR, ZNF32, ASH1L, SMC1A, DEK, UBR5, RAPH1, EPB41L4B, MSX1, MIS12, ZNF766, CECR2, NUDT6, RCL1, UIMC1, CSNK1G1, POC5, BTG1, ARL4A, CLTA,
PIGU, MCM7, SMYD5, SUN2, DNAJC11, CDK8, PACSIN3, RGCC, LEO1, JMJD1C, METTL22, BNIP2, ZNF121, ZFP91, PDLIM2, FBXO42, TRMT10B, USP20, ZFHX3, S100A3, AURKAIP1, TMEM243, ZNF830, SRSF10, MEN1,
RMND5B, MTFR1L, CRTC1, LYN, METTL2B, GPRC5C, ANXA10, EVI5, STK17B, XDH, NMT1, METTL3, PPP2CA, MGA, POC1A, VASH1, RB1CC1, GTF2IRD2B, DERPC, PA2G4, RLF, COX10, MARK4, RIC8A, LMBR1L,
MSANTD4, SNCA, LRP6, CCDC112, LOC102724560, DENND4A, RETREG2, RBFA, FXR1, SPDL1, HMX2, PDSS1, ULK1, SGMS1, CX3CL1, RFC2, LNPK, TRIP11, C5orf22, NUDT4, BCL3, NIP7, CARD16, GNPNAT1, PRR14,
TPD52L1, MCAT, COQ5, CDK12, RPS19BP1, WNK1, NMNAT1, UBA6, OTUD6B, CSNK1G3, SMAP2, SYDE1, NAA35, POLR1B, DCAF12L1, CENPVL3, CEP57, C12orf43, SEMA3B, CACNB1, VDAC2, MLPH, HOXA4, SPATA2L, DNAJC15,
BHLHE41, TOMM40, DOK5, GOLGA4, PRIM1, CENPL, RAB11FIP3, D2HGDH, SLC35F3, WDR7, ZIM3, C1D, GTPBP4, VAT1L, DOHH, CHMP4B, NCOA6, LFNG, ELAC2, ARHGEF10L, NABP1, SSNA1, MAPKAPK2, RITA1, KAT6A,
THUMPD1, ACP6, CAVIN2, CNST, DOK4, CHST1, MED7, STARD13, PIAS4, GTPBP10, TRPT1, FGD1, VGLL2, ISL2, MBD4, PPARA, NETO1, ARMC5, MIGA1, LIN7B, IRGQ, KDM3B, TMEM268, SPRYD3, PHKG2,
CHST6, PKIB, TBC1D13, MTMR12, MTA3, DGKD, SIRT6, MYT1, ECHDC1, ZNF45, SGSM2, ATG16L1, NMT2, A1BG, ZNF197, ZNF26, CENPE, SLC35B4, MED14, ARL17B, FAM156B, PALM3, SPACA9, DNASE1, ZNF189,
PXK, GTF2F2, TFCP2, SLC38A7, ZNF324, RMI2, EXOC1, ZSCAN18, PGF, KIF5B, RPL39L, NOL7, GTPBP8, LRRC8E, TCF7L1, SNX4, YARS2, IDH3B, SF3B5, ZNF280D, OTUB2, ANKRD13D, MUS81, PPP2R3C, LRSAM1,
WDR43, ZNF875, BDH1, RPE, ZNHIT3, ZNF671, CCDC82, DUT-AS1, TBC1D14, DDX23, CHORDC1, RGPD8, FAM171A2, GEMIN8, CTBP1, UBE4B, TUBGCP4, GTSE1, FAM229A, TANGO2, EIF2B2, TMEM167B, INSIG2, CCDC8, PHC2,
SH3RF3, CMIP, CYP26B1, TENT4B, PLEKHM1, GPC2, BLZF1, SRBD1, ARL10, EXOC2, TIPRL, MRPL54, PHRF1, SLC25A14, CLASP1, ELF2, FANCF, TTC27, ITSN2, FRA10AC1, ATP6V0A2, PARP14, BDNF, AKAP10, IDI1,
ZNF22, MMP24, SUSD6, AURKC, TAF9, CLDN15, PKD1L2, TUT1, TSC22D4, FBXW2, SFMBT1, ATE1, IRF3, NEDD4L, FBXW7, KANK2, HEXIM2, ZC3H18, SEC24A, LEPROTL1, ACBD4, ZFPM1, UQCC2, SCYL2, CHD9,
ATXN7L2, PLK3, CTNND1, SDR42E1, MBD5, PPFIA1, R3HCC1L, EXD3, PARG, SOCS5, PRSS16, SLFN12, CBLL1, PDHB, EXOSC4, GAPVD1, HOXD9, HDAC10, E2F2, STRN3, LANCL2, ATF7IP2, SERTAD4, RAVER1, AGFG2,
PPP1R21, INCENP, KIZ, JAG1, PSMG1, HR, PPA1, PIDD1, ZNF562, ADGRE5, LHFPL2, KRT34, SMIM8, SV2A, RAB2B, CYP2R1, EIF2A, INTS12, ALMS1, FAM193A, MCAM, PRRC2B, THNSL1, ETF1, GFM1,
EIF3J, SETD2, GGA2, SAFB2, PSMD12, CNOT3, PIP4K2C, PTDSS2, RHBDD1, SHLD2, EIF4A2, NUMB, SLC4A1AP, HOOK3, SPAG9, BRF1, TNKS2, UGGT1, SH3BP2, ATAD3B, CENPT, CALCOCO2, RAB29, USP40, WDR25,
CGNL1, CRMP1, KLHL2, ZBTB3, CFAP97, PPP1R3C, MLH1, PHLPP1, NOL6, TRMT1L, PRKCQ, RFX7, POMT1, NAGS, GRPEL2, C10orf88, ELFN2, WDR19, LY6K, CAMK4, ORC4, BAZ1A, CAND1, EPS8, SPART,
LAMC3, SCAF8, GJB3, EIF3A, KIF1B, FXN, EXD2, NOTCH2NLB, GAS2L1, ZGLP1, MZF1, NECTIN4, METTL14, IQGAP3, BLOC1S6, TBC1D4, ROBO3, CUL4B, SNPH, MAGED4B, NDST1, CCSAP, TBC1D22A, CCDC88A, ORMDL2,
IRX3, ZNF507, LDB2, NAMPT, RASSF2, ZNF641, DAPK3, ZNHIT2, TOPBP1, SERTAD3, MEIS1, CD70, ANKRD27, SMCO4, ZNF667, PRDM11, BCOR, ZNF79, RNF111, PSMD11, RNF149, RBM18, BRMS1L, ARHGAP12, BATF3,
PRKX, SCML2, BIRC7, KDM6A, FBXL19, LYAR, HOXC6, FANCM, AAMP, UBP1, CCNL1, DDX28, NAA16, LPIN1, RAB21, INPP5E, ZNF84, BBIP1, STEAP1, TASOR, OGT, BRICD5, GPBP1, USPL1, DENND3,
AIFM2, TRIM21, GPSM2, XRCC4, TPK1, FUBP1, PARVG, PRELID3B, PRR5, CPEB1, IER5, MED31, LMNB2, GEMIN2, NT5C, SPSB4, RPP40, CPOX, FAF2, PLEKHA2, PRRC1, ZNF761, SLC43A3, REXO5, ARRDC3,
RPL34, GNAI1, RNF227, C1orf56, LPCAT1, CASP2, SCX, FAM241B, ZNF711, EXO1, TAMM41, ZNF362, OCEL1, UTP6, ZFP36L1, LRIF1, TMCC1, SLC12A9, MRPS35, FOXK1, SEC24C, TERF2, RANBP2, SMIM44, ELMOD2,
TRABD2B, SFXN5, SEPHS2, MED9, PHIP, RHPN2, CDC73, GSDME, CAMSAP1, BCAR3, SPAST, MDC1, AK6, NFATC3, RBL1, HOXB13, DNA2, CPTP, ZNF608, THTPA, TRAF6, LRCH3, SLC35E1, SMAP1, IMMT,
GALK1, ODR4, NUP37, ZNF652, POLR3F, NFX1, DEPDC5, FBLL1, SBNO2, RCAN1, SLCO4A1, PAFAH1B3, NIBAN2, USP15, AKAP8L, PTGES2, ACYP1, MESP1, MFNG, TIMM8A, MAPRE1, AUH, KIAA0753, CPAP, PLK4,
AZIN2, URGCP-MRPS24, CCDC77, PXMP2
